nocodazole
Homo sapiens, DSigDB

Evidence: expression signature from Connectivity Map microarrays

Down in HL60 cells (212):
ABCE1, ACLY, ADGRA3, AGPAT5, AHSA1, AIMP2, AK2, AKAP1, AKR7A2, ALDH18A1, ANAPC5, ANP32A, ASNS, ATP5MC1, BCL11A, BCL2, BCLAF1, BCS1L, BDH1, BOLA2, BOLA2B, CCDC85B, CCDC86, CCL2, CCR2,
CFAP298, CFD, CHST12, CLEC11A, CLTCL1, COA4, COG8, COX20, CTH, DCPS, DDX18, DKC1, DNPH1, DPM3, EBNA1BP2, EIF2B3, EIF4EBP1, EIF4G1, EIF5B, ELANE, EMG1, ENDOG, EPRS1, ERLIN1, EXOSC4,
EXOSC5, EXOSC7, FAM216A, FARSA, FASN, FCGR1A, FCGR1BP, FCGR1CP, FLT3, FUT4, FUT7, FXN, GAR1, GATD3, GCSH, GEMIN4, GEMIN6, GNL3, GPD1L, GRPEL1, HDHD5, HEATR1, HGF, HK2, HMGCS1,
HSPB1, HSPE1, HYPK, IFRD2, IMP4, IRF8, KANK1, KBTBD11, KCNN2, KIAA0930, LOC101060521, MAK16, MAT2A, MECR, METTL1, MIR1292, MIR3658, MIR664B, MLST8, MRPL12, MRPL24, MRPL4, MRPL40, MRPS12, MRTO4,
MYB, MYC, NAT10, NCF1, NCF1B, NCF1C, NDUFAF3, NDUFAF4, NDUFB2, NEFH, NFE2, NIT2, NME1, NOC3L, NOL6, NOL8, NOLC1, NOP16, NOP56, NREP, NTHL1, NUFIP1, ODC1, ORM1, ORM2,
PAK1IP1, PCCB, PCK2, PCYOX1L, PDCD11, PDF, PDIA5, PDSS1, PFAS, PHB1, PHGDH, PLAC8, PMS1, PNO1, POLR1C, POLR3E, PPAN, PPAN-P2RY11, PRTN3, PSAT1, PSMB9, PSMG1, PSTPIP2, PTGER4, PTRH2,
PUM3, PUS1, PUS7, PWP2, RANBP1, RASGRP2, RBFA, RIOX2, RNH1, RPIA, RPP40, RRP15, RRP7A, RRS1, RUVBL1, RUVBL2, S100A8, S100A9, SEH1L, SIGMAR1, SLC19A1, SLC1A5, SLC25A32, SLC29A1, SLC39A14,
SLC43A1, SLC7A11, SLIRP, SMYD3, SNORA56, SNORD110, SNORD19B, SNORD57, SNORD86, SPP1, SQLE, SRM, SRSF7, STC2, STIP1, SYNGR1, TARBP1, TFB2M, TIMM23, TIMM23B, TIMM8B, TRAPPC2L, TRIM14, TWNK, UBE2J1,
UCK2, URI1, UTP14A, UTP3, UTP6, VAMP8, WDR12, WDR3, WDR43, WDR74, ZNF202, ZNF593

Up in HL60 cells (373):
EDEM3, BCL6, GUSBP9, PTP4A2, TES, SGK1, BNIP3L, RUBCN, PTPRC, PLGLA, ADGRE2, APOLD1, PLK4, DPY19L4, RBM47, SHCBP1, USP12, RNF19B, RACGAP1, PTK2, ATXN7, PHLDA1, SAMSN1, VEZF1, SOCS5,
DCPH1, AMY2A, KHNYN, NTAN1, SSH1, RGS2, CUX1, RBM48, KCTD9, RNF13, N4BP2L2, MORC3, ERBIN, RASSF2, CDKN1A, DYNLT3, RB1, CXCL8, PLCB1, FOS, PTGS2, ANKRD12, GBP2, LITAF, EPB41L3,
KRCC1, SDC4, GPR137B, MAGT1, WDR45, IL1R1, GABARAPL1, CSNK1A1, TGIF1, H2BC5, MKI67, MALT1, TWF1, RBL1, PICALM, SAT1, NCOA2, TIMP1, STXBP3, ZNF271P, SH3BP5, ATP2C1, TOP2A, DOCK4, SERINC1,
LGALS8, WIPI1, VPS4B, VAMP4, ZBTB18, CREBL2, SRSF11, ATP2B1, PTPRE, DCAF6, RECQL, ME1, GFPT1, TRAC, HIF1A, AXL, PRKAR1A, ACAP2, CHN2, PLPP1, PRP4K, SOS2, CD55, SH2B3, CLDND1,
NR4A2, RNF38, ANXA2, CHST2, F11R, KYNU, TRAF3IP3, DNAJC9, CYTIP, CTSB, FOXN3, RNF11, CYLD, LYN, YWHAZ, PLAG1, CCNG2, PPP1R16B, ARID4B, PTPN22, CALM1, RSRP1, ATF2, SP2, ELK3,
NAMPT, RAB31, MCTP1, YES1, ASPM, SUN1, ARHGAP19, LASP1, ZNF451, SMAD4, TANK, TAB2, JOSD1, PRDM10, BRD8, PDLIM7, DUSP4, RABGEF1, OSBPL11, NT5E, WDFY3, BTG1, SYNJ1, LCP2, PPP2R5C,
PLAUR, KPNA4, BTG2, ATXN1, SMPDL3A, FTH1P5, NCOA3, CD83, SEC23A, PDCD4, CDKN2C, PDE4D, DNAJB14, CENPE, CEP55, NAB1, ADD3, MIR4680, CCNI, CFLAR, LRP12, IER3, H2AZ2, CLK1, PDE4A,
H2AC6, CSGALNACT1, CCNE2, CREM, SWAP70, ZMIZ1, TMEM158, SLC38A2, PPARD, CLK4, SPAG9, MARF1, GPR183, NRP1, AMY2B, MKNK2, ARMCX3, RAD21, WDR26, MEF2C, CHMP5, MAN1A1, MAP2K3, BLTP3B, LOC100506718,
THBS1, STX6, ANXA1, REL, RGCC, DAAM1, HBEGF, GCC2, SHTN1, ARFGAP3, B4GALT1, PNISR, RAB11A, KLF10, MAFF, FLOT1, STAG2, GK, LOC100653061, LMBRD1, SMOX, SATB1, RUBCNL, GTSE1, PJA2,
SLC16A10, AMY1B, ATM, CCL20, ANXA5, CEP135, SLC26A2, EZR, HECA, CENPQ, TSC22D3, BSDC1, MARK3, TPM4, ACTG1P4, TACC1, MICAL2, ITGB1, ANKRD10, MCTP2, ZYX, LPP, ANXA2P2, PTX3, FLRT2,
PCNX1, STRN3, FTH1, PPM1B, PDE4B, DCP2, CRK, PLGLB2, H2BC12L, FLI1, DMTF1, TUBB2A, EP300, AGFG1, IL10RA, HNRNPD, ACTR3, CYTH2, GABARAPL3, CD58, KTN1, IFRD1, ABI1, CD44, MCL1,
CREBZF, LOC100996792, TOB2, CHUK, CBLB, SEC24A, AHR, KPNA2, PEA15, TREM1, IQGAP1, TMX4, KLHL2, PSEN1, NEMP1, CALM2, SLC2A3, NR4A3, TNFAIP6, STK24, SEL1L3, JUND, PSMC3IP, MAP2K1, SDC2,
AVL9, YPEL5, CDC50A, FBXL5, CSGALNACT2, H2BC9, DDX3X, NEK2, H2BC12, AREG, MAFB, CDK14, CD2AP, RUNX3, CD86, DVL3, TNKS2, NCAPG, CLIP1, AMY1A, KCTD7, SKIL, ANKLE2, SMIM7, ECT2,
GUSBP3, AMY1C, IL1RN, RGS1, PLSCR1, PTBP3, CALM3, GNG11, KIF14, EMP1, UBE2A, SDCBP, LPXN, BET1, NDC80, FMR1, STK38L, IL1B, NRBF2, SP3, TRIB1, BCL3, RAP2C, MAP4K3, ARL4C,
CYP1B1, SPATA2L, DDX52, RAPGEF2, IER5, PLGLB1, DSE, RP2, CYTH1, ADARB1, BCL2A1, DUSP6, RABEP2, PTGS1, KPNB1, DENND1B, UBR7, ITGAV, SARAF, KRAS, WIPF1, SLC31A2, E2F8

Down in MCF7 cells (51):
API5 ARMC8 ATP6V1A BCLAF1 CA2 CCNE2 CENPI CFDP1 CYP1B1 DDX3X DLG1 EIF2S3 EML4 EXOC5 FUS GNL3L GTF2I ID2 KPNA1 MCM4 NCALD NR2F2 NXT2 PICALM PSIP1
RAB5A RBM4B RNF146 RNFT1 SCAMP1 SDHC SLC39A8 SRSF1 SRSF10 SRSF5 SRSF6 TAF9B TBC1D3P1-DHX40P1 TMED2 TMEM230 TMPO TRMT2B TUBB UBE2G2 WDHD1 WTAP XPO7 ZMYND11 ZNF174 ZNF587B
ZNF652

Up in MCF7 cells (62):
CENPF ST3GAL1 UBE2L3 PRKAB2 EGR1 MAP1B N4BP2L2 CEMIP PHLDA1 LPIN1 PARD3 TSFM ARPIN-AP3S2 SNORD45A RABGGTB MAFF FOSL1 LINC00273 ATXN1 EEF1D JUN ZYX DUSP4 CUL3 ZNF473
SH3GLB1 SRF AREG BHLHE40 EIF2S2 SIPA1L1 ATF3 BAG1 NDE1 AP3S2 GPRC5A RAN RPS11 RSL1D1 RPL31 SNORD45C NAV2 CLK1 KCNF1 SMOX CHAC1 KLF7 GDF15 VRK3 KLF6
LDLR ITGA2 ATG5 ETS2 ZNF652 SLC7A11 SMIM7 RASSF1 TGFB2 ARMC8 SNORD45B SEMA3B

Down in PC3 cells (9):
- ARMCX5 (armadillo repeat containing X-linked 5)
- BCLAF1 (BCL2 associated transcription factor 1)
- CYP1B1 (cytochrome P450 family 1 subfamily B member 1)
- H2BC21 (H2B clustered histone 21)
- NCALD (neurocalcin delta)
- OTULINL (OTU deubiquitinase with linear linkage specificity like)
- RBM4B (RNA binding motif protein 4B)
- TAF9B (TATA-box binding protein associated factor 9b)
- TUBA4A (tubulin alpha 4a)

Up in PC3 cells (15):
ATG5, CCN1, CEP72, DUSP1, ETS2, FST, KRT34, LOC100653049, NEDD4L, PPM1B, RASSF1, RPL28, RSL1D1, SMIM7, SMOX
